# CPC019 A549 24H-BRD-K62818989-10.0

Organism: Homo sapiens
Source: Enrichr library LINCS L1000 Chem Pert
Set type: genes differentially expressed after treatment with a drug or compound
Resource: https://clue.io/

Up-regulated or higher (52):
- PPP6R1 (protein phosphatase 6 regulatory subunit 1)
- KDR (kinase insert domain receptor)
- ELK1 (ETS transcription factor ELK1)
- L1CAM (L1 cell adhesion molecule)
- NDUFB2 (NADH:ubiquinone oxidoreductase subunit B2)
- ALG8 (ALG8 alpha-1,3-glucosyltransferase)
- AP1S1 (adaptor related protein complex 1 subunit sigma 1)
- ITGA2B (integrin subunit alpha 2b)
- PEA15 (proliferation and apoptosis adaptor protein 15)
- KCNN4 (potassium calcium-activated channel subfamily N member 4)
- XBP1 (X-box binding protein 1)
- IKBKE (inhibitor of nuclear factor kappa B kinase subunit epsilon)
- CHCHD7 (coiled-coil-helix-coiled-coil-helix domain containing 7)
- FGFR4 (fibroblast growth factor receptor 4)
- KCNK10 (potassium two pore domain channel subfamily K member 10)
- DCAF11 (DDB1 and CUL4 associated factor 11)
- TCP11L1 (t-complex 11 like 1)
- IL17RC (interleukin 17 receptor C)
- ALOX5AP (arachidonate 5-lipoxygenase activating protein)
- PYY (peptide YY)
- FRZB (frizzled related protein)
- HUS1 (HUS1 checkpoint clamp component)
- CIB2 (calcium and integrin binding family member 2)
- TDRD3 (tudor domain containing 3)
- PSMG1 (proteasome assembly chaperone 1)
- DTX2 (deltex E3 ubiquitin ligase 2)
- ASMTL (acetylserotonin O-methyltransferase like)
- HUNK (hormonally up-regulated Neu-associated kinase)
- ZKSCAN5 (zinc finger with KRAB and SCAN domains 5)
- IGSF3 (immunoglobulin superfamily member 3)
- TBC1D1 (TBC1 domain family member 1)
- IGFALS (insulin like growth factor binding protein acid labile subunit)
- GCLC (glutamate-cysteine ligase catalytic subunit)
- MMP1 (matrix metallopeptidase 1)
- PTPRO (protein tyrosine phosphatase receptor type O)
- TADA3 (transcriptional adaptor 3)
- ATP6V0A1 (ATPase H+ transporting V0 subunit a1)
- ATXN2L (ataxin 2 like)
- FERMT2 (FERM domain containing kindlin 2)
- NEU2 (neuraminidase 2)
- POGLUT2 (protein O-glucosyltransferase 2)
- WWC2 (WW and C2 domain containing 2)
- STAMBP (STAM binding protein)
- IGHM (immunoglobulin heavy constant mu)
- EMG1 (EMG1 N1-specific pseudouridine methyltransferase)
- COL4A3 (collagen type IV alpha 3 chain)
- PGAM1 (phosphoglycerate mutase 1)
- ARHGAP11A (Rho GTPase activating protein 11A)
- PRDX4 (peroxiredoxin 4)
- IDUA (alpha-L-iduronidase)
- RPS6KB1 (ribosomal protein S6 kinase B1)
- THRA (thyroid hormone receptor alpha)

Down-regulated or lower (42):
CDC45, BCR, GM2A, ARFRP1, APRT, AMIGO2, CASP10, EDEM1, BTBD3, AURKA, NPC1, CORO1A, ATP2A3, RFX5, DDX49, AIMP2, USP14, EHMT1, EPB41L1, IGFBP3, ASB4, SESN1, ASGR1, CNTLN, IFNA2,
CD40, CASP1, DNAJC9, CCDC81, ZNF586, SHB, PTPRK, PAK6, APOBEC3G, APBB2, CEP135, B3GALT1, CPNE6, ARHGAP25, AKR1C1, GGCX, TUBB6
